TCEAL8
Homo sapiens, Harmonizome dataset CM4AI KOLF21J CRISPRi Gene Perturbation Atlas

transcription elongation factor A (SII)-like 8. This gene encodes a member of the transcription elongation factor A (SII)-like (TCEAL) gene family. Members of this family contain TFA domains and may function as nuclear phosphoproteins that modulate transcription in a promoter context-dependent manner. Multiple family members are located on the X chromosome. Alternative splicing results in multiple transcript variants encoding a single isoform. [provided by RefSeq, Jul 2008] (NCBI Entrez Gene Database, 90843)

Set type: gene perturbation
Association: gene-gene perturbation associations by differential expression of gene A following perturbation of gene B
Measurement: gene expression by RNA-seq

Increased expression (242):
SLC22A14, HES5, DEGS2, NCF2, DMRTC1B, XCL1, ASB17, RSPO2, PECAM1, FAM221B, PTGFR, GFRA3, CDH5, FGD2, MAMSTR, SIX1, HRH1, CST11, STKLD1, LURAP1L, LILRA6, SELPLG, EGFLAM, SLC6A4, CXCL1,
FGFR3, KLLN, SP6, TPPP, HIC1, IL18R1, STEAP4, BLOC1S3, RNASEL, TPRX1, MS4A6A, TRPC5OS, CORO6, TAS2R19, C9orf152, TMEM79, RGPD3, ACVRL1, MEIKIN, NUDT18, MISP, HBB, IL2RA, TAS2R10, C5orf46,
SPMIP11, NFIX, ERVW-1, PCDHGA9, AVPR1A, VN1R1, TRPC7, ADGRG3, CXCL13, RHCG, HUS1, SEPTIN14, ANGPTL8, ODAD1, CIROZ, EPCIP, SPEGNB, FAM240C, REELD1, IFT70B, INSYN1, GARIN6, DYNLT4, MATCAP2, TMPRSS5,
TMPRSS4, TLR1, NHLRC4, NHLRC1, F8A2, OR2AT4, TEX101, CCDC13, PCDHB14, MTNR1B, ISM2, C1QTNF2, C1QTNF1, C6orf118, KLB, ENKUR, ASB9, MYEOV, GC, ZNF446, KCND1, MROH5, C6, PGLYRP2, OR2A25,
GNA15, DRD3, TEKT2, EMILIN1, KLK12, PCDHA13, EPGN, TBX1, BOLL, PRSS51, TOPAZ1, FGR, RBM20, KIF4B, RUFY4, SNX31, IRGM, MAB21L3, PTGIR, CTF1, SCML4, FAM163A, HPX, HMGCS2, SLC6A17,
LRRC32, SH2D4B, ZP2, CPA3, GABRD, PFKL, IL36R, PLA2G12B, KLHDC8A, NR5A1, C1orf105, GABRG1, ANXA8, NMBR, PGPEP1L, SLK, IFITM10, ADAP1, GPR149, KCNK18, TTC22, TEX26, LIF, VMO1, ST18,
TMPPE, CXCR4, GPR68, STMND1, PLGLB1, SLITRK6, MST1, CTSS, OR14A16, PRTN3, DAW1, LHX2, BCL2L15, PABPC1L, REEP1, PLCD4, ACSM4, PFN2, UNKL, ARL11, TCN2, PPFIA1, OVOL1, PSMC1, SLC61A1,
SEPTIN9, OSBPL3, ALG10, PKDCC, SOBP, CACNG5, GOLGA7, UNC5A, SLC39A14, C6orf58, NOS3, ATAD3C, AURKA, CNNM4, NPSR1, PCDHA10, ZNF688, SOX15, ST13, ABHD15, POU5F2, PROM2, UNC5C, WTAP, LRRC56,
FZD5, CCDC9, PEX11B, MMP17, FAT2, TRPM6, DNAAF3, TMEM191C, CYTIP, PDZD7, GINS2, DDX59, ANKRD36, FAM174B, FMNL3, FYCO1, RAB32, NPTX1, TMEM192, MEGF10, NRG3, WBP4, VEPH1, TIMM17B, ZSCAN30,
PPP3CB, FRS2, AGAP3, ICA1, KCNV2, SNAI3, ZNF500, TGS1, XYLT1, EXO5, ZFPL1, SPRED2, SIRT4, GPRIN3, GTF3A, PHAX, FOXM1

Decreased expression (123):
- GARIN1B (golgi associated RAB2 interactor 1B)
- CHRM5 (cholinergic receptor muscarinic 5)
- STARD5 (StAR related lipid transfer domain containing 5)
- KANK4 (KN motif and ankyrin repeat domains 4)
- PYCR3 (pyrroline-5-carboxylate reductase 3)
- ZNF829 (zinc finger protein 829)
- STARD8 (StAR related lipid transfer domain containing 8)
- MARCHF9 (membrane associated ring-CH-type finger 9)
- C3 (complement C3)
- AGMAT (agmatinase (putative))
- SLIT2 (slit guidance ligand 2)
- ADPRH (ADP-ribosylarginine hydrolase)
- AFP (alpha fetoprotein)
- RASD1 (ras related dexamethasone induced 1)
- COL20A1 (collagen type XX alpha 1 chain)
- ICAM5 (intercellular adhesion molecule 5)
- KCNAB1 (potassium voltage-gated channel subfamily A regulatory beta subunit 1)
- TMIE (transmembrane inner ear)
- WDR64 (WD repeat domain 64)
- ELMOD1 (ELMO domain containing 1)
- FGF8 (fibroblast growth factor 8)
- CNDP1 (carnosine dipeptidase 1)
- TDRD1 (tudor domain containing 1)
- CSMD3 (CUB and Sushi multiple domains 3)
- SH2D7 (SH2 domain containing 7)
- SHE (Src homology 2 domain containing E)
- ELMO3 (engulfment and cell motility 3)
- CPLX1 (complexin 1)
- NCMAP (non-compact myelin associated protein)
- GDF3 (growth differentiation factor 3)
- RAMP3 (receptor activity modifying protein 3)
- SPHK1 (sphingosine kinase 1)
- ABCB1 (ATP binding cassette subfamily B member 1)
- LRRTM1 (leucine rich repeat transmembrane neuronal 1)
- CPLANE2 (ciliogenesis and planar polarity effector complex subunit 2)
- AGA-DT (AGA divergent transcript)
- RAB40A (RAB40A, member RAS oncogene family)
- MRAP (melanocortin 2 receptor accessory protein)
- C19orf85 (chromosome 19 open reading frame 85)
- MPZL2 (myelin protein zero like 2)
- FCN3 (ficolin 3)
- CCDC78 (coiled-coil domain containing 78)
- RNF128 (ring finger protein 128)
- LCP2 (lymphocyte cytosolic protein 2)
- ZNF248 (zinc finger protein 248)
- NINJ2 (ninjurin 2)
- ZNF583 (zinc finger protein 583)
- TSPAN7 (tetraspanin 7)
- DNAJC1 (DnaJ heat shock protein family (Hsp40) member C1)
- AK9 (adenylate kinase 9)
- COL2A1 (collagen type II alpha 1 chain)
- BEX2 (brain expressed X-linked 2)
- AHCYL2 (adenosylhomocysteinase like 2)
- ZNF573 (zinc finger protein 573)
- RGS6 (regulator of G protein signaling 6)
- BAIAP2L2 (BAR/IMD domain containing adaptor protein 2 like 2)
- ESRRB (estrogen related receptor beta)
- VIL1 (villin 1)
- GRIK1 (glutamate ionotropic receptor kainate type subunit 1)
- DCUN1D4 (defective in cullin neddylation 1 domain containing 4)
- FOXN3 (forkhead box N3)
- TCEAL8 (transcription elongation factor A like 8)
- ZFAND1 (zinc finger AN1-type containing 1)
- ATP1A2 (ATPase Na+/K+ transporting subunit alpha 2)
- HAUS3 (HAUS augmin like complex subunit 3)
- ZC3H11A (zinc finger CCCH-type containing 11A)
- NDUFC1 (NADH:ubiquinone oxidoreductase subunit C1)
- MIOS (meiosis regulator for oocyte development)
- UBE2W (ubiquitin conjugating enzyme E2 W)
- MRS2 (magnesium transporter MRS2)
- ZNF619 (zinc finger protein 619)
- RNF31 (ring finger protein 31)
- PCNX3 (pecanex 3)
- HPS3 (HPS3 biogenesis of lysosomal organelles complex 2 subunit 1)
- RNF212B (ring finger protein 212B)
- PTGES (prostaglandin E synthase)
- IQCC (IQ motif containing C)
- TCIRG1 (T cell immune regulator 1, ATPase H+ transporting V0 subunit a3)
- CACNB1 (calcium voltage-gated channel auxiliary subunit beta 1)
- TNC (tenascin C)
- PPIA (peptidylprolyl isomerase A)
- NAA80 (N-alpha-acetyltransferase 80, NatH catalytic subunit)
- MCRS1 (microspherule protein 1)
- WIPF3 (WAS/WASL interacting protein family member 3)
- MICOS10 (mitochondrial contact site and cristae organizing system subunit 10)
- TMEM205 (transmembrane protein 205)
- FBXO34 (F-box protein 34)
- SLC30A5 (solute carrier family 30 member 5)
- PHLPP1 (PH domain and leucine rich repeat protein phosphatase 1)
- HPS1 (HPS1 biogenesis of lysosomal organelles complex 3 subunit 1)
- CSK (C-terminal Src kinase)
- KDM2A (lysine demethylase 2A)
- PLEKHF2 (pleckstrin homology and FYVE domain containing 2)
- STXBP4 (syntaxin binding protein 4)
- VRK1 (VRK serine/threonine kinase 1)
- MPPED2 (metallophosphoesterase domain containing 2)
- RPUSD3 (RNA pseudouridine synthase D3)
- ADM (adrenomedullin)
- CLDN4 (claudin 4)
- MASP2 (MBL associated serine protease 2)
- NSF (N-ethylmaleimide sensitive factor, vesicle fusing ATPase)
- DERL2 (derlin 2)
- KIF5A (kinesin family member 5A)
- KDF1 (keratinocyte differentiation factor 1)
- SAP18 (Sin3A associated protein 18)
- PRPF3 (pre-mRNA processing factor 3)
- IKZF4 (IKAROS family zinc finger 4)
- PXK (PX domain containing serine/threonine kinase like)
- ZDBF2 (zinc finger DBF-type containing 2)
- BRSK1 (BR serine/threonine kinase 1)
- KDM4A (lysine demethylase 4A)
- DYNLT2 (dynein light chain Tctex-type 2)
- TMEM278 (transmembrane protein 278)
- VMAC (vimentin type intermediate filament associated coiled-coil protein)
- PIWIL4 (piwi like RNA-mediated gene silencing 4)
- TCFL5 (transcription factor like 5)
- GNB3 (G protein subunit beta 3)
- ANGPTL4 (angiopoietin like 4)
- GALNTL6 (polypeptide N-acetylgalactosaminyltransferase like 6)
- SPMIP6 (sperm microtubule inner protein 6)
- CCNH (cyclin H)
- CMC4 (C-X9-C motif containing 4)
- SMAD1 (SMAD family member 1)
